Gene set: interleukin-2_mouse_Cytotoxic T cell line_GDS3222_ligand:203
Species: Mus musculus
Database: Enrichr library Ligand Perturbations from GEO
Study: GDS3222
Set type: genes differentially expressed after treatment with a ligand
Resource: http://www.ncbi.nlm.nih.gov/geo/

Up-regulated or higher (242):
Rps29, LOC100503721, Ftl2-ps, Il10, Selenok, Actr3, Lilrb4a, Rpl14-ps1, Cdkn1a, Rnf34, Rpl9, Tmsb4x, Arpc3, Hspa5, Cox17, Rpl31-ps17, Gnai2, Lsm4, Bnip3, Csrnp1, Rps13, Ndufv3, Sqstm1, Gm14419, Sesn2,
2700079J08Rik, Capza1, Myl12a, Tuba1a, Srsf5, Rps24, Fth1, Taf9-ps, Mdh1, Ppp1cb, Srp72, Ccdc71l, Hdac1, Ddx3x, Csn2, 3000002C10Rik, Actr2, RAB1, Wipf1, Rhob, Mt2, Mdh2, Ppp1r3b, Rps9, Gzmf,
LOC100048552, Cd55, Dbi, Pdk1, Gm8203, Prf1, Eif5a, Slamf7, Morf4l1, Anxa2, Pgk1, Osm, H3f5, Gm5643, Lrp12, Nfkb1, Rpl37rt, Gm8267, Ybx1, Hmgcs1, Resf1, A130040M12Rik, Tomm20, Rps6-ps2, Gm19579,
GM19420, Leprot, Padi2, Eif1, Klf6, Sem1, H3f3b, Pfn1, Metrnl, Cd3g, Gm7334, Jund, Rpl32, Socs1, Hsp90b1, BB166591, Tcl1b3, Sat1, Stk17b, Map3k8, Hbegf, Myc, Errfi1, Btg2, Rpl18,
Rnf128, Mat2a, Eef1b2, Mgat2, Cytip, Gm9790, Arf6, Mir692-1, P4hb, Nedd9, B2m, Ubc, Rpl7, Sec11c, Oat, Morf4l1-ps1, Rhoq, Dync1i2, Gm8225, 1200015M12Rik, Rpl11, Btg1, Rps14, Bsg, Zfp36,
Nabp1, Gm17767, Spp1, Gsk3a, Ctla2a, Cish, Dusp6, Rgs1, Ldha, Nfil3, 3830403N18Rik, Tmem50a, Slc2a1, Ptger4, LOC100044627, Rps27a, Arl4c, Hmgb2, Ywhaz, Ier2, Dusp14, Gadd45g, Romo1, Atf3, Fosl2,
Ier3, Pmaip1, Gm2710, Atp5f1b, Dusp5, Coxfa4l3, Cd69, Tpi1, Morf4l2, Cited2, LOC665506, Ptma, Egr2, Wsb1, Tnfrsf18, Sh3bgrl, Tnfrsf11b, Gapdh, Gm5526, 3930401B19Rik, Tuba1c, Odc1, Basp1, Ifitm1, Dusp4,
Cmtm6, Ddx5, Fli1, Jun, Cct4, Rps8, Mcl1, Gzma, Tmsb10, Ero1a, Ran, Eif1ad6, Hmgn2-ps1, Gm13363, Phlda1, Egr1, LOC630855, Tent5a, Gpr65, Xbp1, Bhlhe40, H1f2, Nme1, LOC381765, Marchf8,
Scd2, Rpl35a, Plac8, Rpl39, Dusp1, Fos, Rheb, Swi5, Paics, Hnrnpk, Rpl22l1, Socs3, Rpl10a, Mad2l1bp, Calm1, Chchd2, Tnf, Rpl21, Slfnlnc, Hmgb1, Rps20, Hsp90aa1, Atp6v0c, Speer1h, Rpl17,
Atp5pd, Eif4a1, Gzmc, Ly6c1, Lasp1, Fasl, Commd3, Chac1, Arln, Irf8, Hmgb1l, Dusp2, Junb, Pgam1, Nfkbiz, Pim1, Rpl13a

Down-regulated or lower (358):
Fam32a, Eif3g, Psma4, 5330426L24Rik, Esyt1, Fcgr3, Clk1, Rbl2, Mthfd2, Hexa, Arhgdib, H2ac23, Glrx, Dnajc10, Zfp512, Atp5f1a, Serpine2, Cblb, Chmp1a, Gm12481, Plp2, Lrrc8c, Ndufb7, Rps12, Rnf130,
H2-L, Zfas1, Tmem119, Rnf149, Gstm1, LOC100503055, Def6, Rpl12, Ndufs2, Tbcb, Pbxip1, Atp6v1f, Tmem160, Tmsb15a, Rps19, Cnih1, Srrm2, Rpl17-ps10, Slc38a10, Mid1ip1, Gstp1, Gyg1, Eif5, Gzmd, GM20253,
Ndufa13, Cd53, 2310061I04Rik, Tap2, Nono, Rilpl2, Tbc1d10c, Pcbp2, Selenow, Cbx4, BC094435, Rsrp1, Ndrg2, Rpl19, Rpl18a, Thy1, Atp5f1e, Lamtor1, Cacybp, Eif3a, Csnk2b, Slc30a4, Tagln2, Arhgdia, Anxa1,
Avil, Gpsm3, AW112010, Vcp, Gas5, Cd96, Tle5, Ca2, Emc3, Jtb, Ctsd, Rnh1, Mogs, Anxa5, Dctn2, Psmb9, Ddit4, Hnrnpa2b1, Gps1, Rexo2, Rps15, Washc5, Antkmt, Ufc1, Sec61g,
Psmc3, Kdm3a, Leprotl1, Naca, H2-Q6, Gnb2, Pcbp1, Oaz1, Pik3ip1, Ppp2r1a, Septin9, Pld3, Rabac1, Ubxn1, Polr2l, 9630010G10Rik, Fxyd5, Rmnd5b, Plcg2, Fcer1g, Atf4, Cst7, Sirt7, Nkg7, Hax1,
Capn2, Cop1, Gbp8, Ssxb1, Uba52, Cfdp1, Prpf19, Trim28, Psmb8, Shisa5, Snhg6, Aimp1, Nsun2, Trim13, Klhl30, Ormdl1, Rack1, Psap, Tgfb1, Trir, Nedd8, Adam8, Set, Atp5pf, Tyrobp,
Rp9, Sorl1, Rpl36, Gm16374, Fkbp8, M6pr, Ptms, Klf10, Il2rg, Asah1, Phgdh, S100a6, Rps18-ps6, 2410006H16Rik, Pde3b, Rpl22, Colgalt1, Bloc1s2, Qprt, Fgfr1op2, Pgls, Snx3, Cyba, Lamp1, Plin2,
Ppm1j, Ptprc, Get3, Epsti1, Tma7, Glrx5, Slc44a2, Ifi30, C1qbp, Rpl28, Elob, Nucb1, Acadl, Atp5f1d, Ifitm2, Fam120a, Adgrg3, Uso1, Rps6ka1, Ampd2, Eif3j1, Prpf8, MARC2, Acsl5, Npm1,
Stt3b, Rps23, Ncor2, Gng10, Tmem176b, Atp6v0d1, Brinp3, Unc119, Lat, Slc25a39, Grina, Coro1b, Cops9, Lgals1, Ap2s1, Ndufs7, Eef2, S100a4, Rpl38, Ahnak, Nfkbid, Gm12508, Rpsa, Cnn2, Txn1,
Gltp, Cbfb, Gpx4, Nrros, Higd2a, Tpp1, Trappc2l, Pabpn1, Lrp10, Nt5c, Rps11, H2-M3, Reep5, Snrnp27, Vps28, Itgax, Ssna1, Pebp1, Calr, Capns1, Psme1, Gm3150, Aprt, Cdk8, Os9,
Vdac1, Rpl23, Cdc42ep3, Rpl27a, Vti1b, Saraf, Irf1, Cmpk1, Cd37, Eif4b, Bud31, Tuba1b, Dnajb11, Sash3, Immp1l, Psme2, Psmd14, Krtcap2, Idh3b, Rac2, Ppm1g, AI467606, Akr1a1, Bri3, Rpn1,
Gng5, Man2b1, Rpl34, Eif3d, Tmbim6, Vdac2, Ankrd13a, Npc2, Trp53i11, Rassf5, Ctsc, Rps6-ps4, Emp3, Gtf3a, Rps4x, Ctnnb1, Pglyrp1, Ppib, Slc4a1ap, Cd3e, Dnajc15, Cox7a2l, Grn, Gm10335, Rplp2,
Rpl26, H2bc22, Polr1d, LOC100504949, Bms1, Itgb2, Ctsw, Ndufb11, Oga, Ifitm3, Itpr3, Mrpl40, Fbxl16, Supt4b, Mir142, Rps17, Slc25a3, H2-Q7, H2-T23, Trgv3, Rps27rt, Psmb10, Cox4i1, Cisd1, ADSS,
Spg21, Dynll1, Uqcrh, H2-K1, Ucp2, Macroh2a1, Gpr68, Plaat3, Kars1, Osgin1, Gm10709, Rragc, Itgal, Pin4, S100a11, Jdp2, Crisp1, Lamtor4, Rsph3b, Ube2v1, Selplg, Il17ra, Myl6, Eif3c, Atp5mc3,
Bccip, Tprg1l, Ptpn22, S1pr4, Rhox2a, Gfi1, Ssr3, Efhd2
